Organism: Mus musculus
Source: Enrichr library SysMyo Muscle Gene Sets
Set type: genes differentially expressed in disease samples or models against controls
Resource: http://sys-myo.rhcloud.com/

Down-regulated or lower (135):
- Adam19 (ADAM metallopeptidase domain 19)
- ADSS
- Ak3 (adenylate kinase 3)
- Alas1 (aminolevulinic acid synthase 1)
- Alkbh7 (alkB homolog 7)
- Aqp4 (aquaporin 4)
- Art1 (ADP-ribosyltransferase 1)
- Atl2 (atlastin GTPase 2)
- Bcl2l11 (BCL2 like 11)
- Bex3 (brain expressed X-linked 3)
- Bmp10 (bone morphogenetic protein 10)
- Bnip3l (BCL2/adenovirus E1B interacting protein 3-like)
- Btf3l4 (basic transcription factor 3-like 4)
- Capzb (capping actin protein of muscle Z-line subunit beta)
- Cbfb (core binding factor beta)
- Cbr2 (carbonyl reductase 2)
- Ccng1 (cyclin G1)
- Ccng2 (cyclin G2)
- Cdadc1 (cytidine and dCMP deaminase domain containing 1)
- Cdk4 (cyclin dependent kinase 4)
- Chac1 (ChaC, cation transport regulator 1)
- Cited2 (Cbp/p300-interacting transactivator, with Glu/Asp-rich carboxy-terminal domain, 2)
- Cnn1 (calponin 1)
- Col3a1 (collagen, type III, alpha 1)
- Col4a1 (collagen, type IV, alpha 1)
- Crkl (Crk like proto-oncogene, adaptor protein)
- Csrp1 (cysteine and glycine-rich protein 1)
- Dcakd (dephospho-CoA kinase domain containing)
- Ddc (dopa decarboxylase)
- Ddx39b (DEAD box helicase 39b)
- Dhrs7c (dehydrogenase/reductase 7C)
- Dipk1b (divergent protein kinase domain 1B)
- Dnm1l (dynamin 1-like)
- Dusp6 (dual specificity phosphatase 6)
- Elf1 (E74 like ETS transcription factor 1)
- Enpp5 (ectonucleotide pyrophosphatase/phosphodiesterase 5)
- Exosc7 (exosome component 7)
- Exosc8 (exosome component 8)
- Fam120a (family with sequence similarity 120, member A)
- Fbxo32 (F-box protein 32)
- Fkbp4 (FK506 binding protein 4)
- Flcn (folliculin)
- Gadd45b (growth arrest and DNA-damage-inducible 45 beta)
- Ghr (growth hormone receptor)
- Glrx (glutaredoxin)
- Gm11451 (predicted gene 11451)
- Gm18432 (predicted gene, 18432)
- Golph3l (golgi phosphoprotein 3-like)
- Gpam (glycerol-3-phosphate acyltransferase, mitochondrial)
- Gpcpd1 (glycerophosphocholine phosphodiesterase 1)
- Hsp90b1 (heat shock protein 90, beta (Grp94), member 1)
- Hspa13 (heat shock protein family A (Hsp70) member 13)
- Htra1 (HtrA serine peptidase 1)
- Ifngr2 (interferon gamma receptor 2)
- Itga8 (integrin alpha 8)
- Itgb1 (integrin beta 1 (fibronectin receptor beta))
- Kcnd2 (potassium voltage-gated channel, Shal-related family, member 2)
- Klhl24 (kelch-like 24)
- Klhl30 (kelch-like 30)
- Kpna3 (karyopherin subunit alpha 3)
- Laptm4a (lysosomal-associated protein transmembrane 4A)
- Mcm2 (minichromosome maintenance complex component 2)
- Mcm5 (minichromosome maintenance complex component 5)
- Mcm7 (minichromosome maintenance complex component 7)
- Med27 (mediator complex subunit 27)
- Mest (mesoderm specific transcript)
- Mlf1 (myeloid leukemia factor 1)
- Mpdu1 (mannose-P-dolichol utilization defect 1)
- Mrpl45 (mitochondrial ribosomal protein L45)
- Mrps22 (mitochondrial ribosomal protein S22)
- Mtfp1 (mitochondrial fission process 1)
- Mtmr1 (myotubularin related protein 1)
- Mus81 (MUS81 structure-specific endonuclease subunit)
- Myh6 (myosin, heavy polypeptide 6, cardiac muscle, alpha)
- Myl9 (myosin, light polypeptide 9, regulatory)
- Nabp1 (nucleic acid binding protein 1)
- Narf (nuclear prelamin A recognition factor)
- Ndc1 (NDC1 transmembrane nucleoporin)
- Nedd4 (neural precursor cell expressed, developmentally down-regulated 4)
- Nfs1 (nitrogen fixation gene 1 (S. cerevisiae))
- Pdss1 (prenyl (solanesyl) diphosphate synthase, subunit 1)
- Pik3ip1 (phosphoinositide-3-kinase interacting protein 1)
- Pim3 (Pim3, proto-oncogene, serine/threonine kinase)
- Plekhf1 (pleckstrin homology and FYVE domain containing 1)
- Pnrc1 (proline-rich nuclear receptor coactivator 1)
- Ppp2r3a (protein phosphatase 2, regulatory subunit B'', alpha)
- Cap1 (cyclase associated actin cytoskeleton regulatory protein 1)
- Rab18 (RAB18, member RAS oncogene family)
- Rcc2 (regulator of chromosome condensation 2)
- Reep1 (receptor accessory protein 1)
- Rfk (riboflavin kinase)
- Rgs4 (regulator of G-protein signaling 4)
- Rin2 (Ras and Rab interactor 2)
- Rmnd5a (required for meiotic nuclear division 5 homolog A)
- Rnf167 (ring finger protein 167)
- Rnf4 (ring finger protein 4)
- Rpe (ribulose-5-phosphate-3-epimerase)
- Rrm1 (ribonucleotide reductase M1)
- Rwdd2b (RWD domain containing 2B)
- Sdhaf2 (succinate dehydrogenase complex assembly factor 2)
- Sdhaf4 (succinate dehydrogenase complex assembly factor 4)
- Sec13 (SEC13 homolog, nuclear pore and COPII coat complex component)
- Sema3c (sema domain, immunoglobulin domain (Ig), short basic domain, secreted, (semaphorin) 3C)
- Sh3kbp1 (SH3-domain kinase binding protein 1)
- Slc25a33 (solute carrier family 25, member 33)
- Slc2a4 (solute carrier family 2 (facilitated glucose transporter), member 4)
- Slc66a3 (solute carrier family 66 member 3)
- Slc8a1 (solute carrier family 8 (sodium/calcium exchanger), member 1)
- Slfn5 (schlafen 5)
- Smyd1 (SET and MYND domain containing 1)
- Srsf2 (serine and arginine-rich splicing factor 2)
- Stard3 (StAR related lipid transfer domain containing 3)
- Steap3 (STEAP family member 3)
- Stom (stomatin)
- Sybu (syntabulin (syntaxin-interacting))
- Tbc1d10c (TBC1 domain family, member 10c)
- Tbc1d15 (TBC1 domain family, member 15)
- Tbx20 (T-box 20)
- Tceal8 (transcription elongation factor A (SII)-like 8)
- Tceal9 (transcription elongation factor A like 9)
- Tfrc (transferrin receptor)
- Tmem86a (transmembrane protein 86A)
- Tnfaip8 (tumor necrosis factor, alpha-induced protein 8)
- Trac (T cell receptor alpha constant)
- Trak1 (trafficking protein, kinesin binding 1)
- Trim63 (tripartite motif-containing 63)
- Tuba4a (tubulin, alpha 4A)
- Tuba8 (tubulin, alpha 8)
- Twsg1 (twisted gastrulation BMP signaling modulator 1)
- Txnip (thioredoxin interacting protein)
- Ube2t (ubiquitin-conjugating enzyme E2T)
- Ucp3 (uncoupling protein 3 (mitochondrial, proton carrier))
- Wfdc1 (WAP four-disulfide core domain 1)
- Zfand5 (zinc finger, AN1-type domain 5)
- Zfp106 (zinc finger protein 106)

Set: MGS1280 Murine heart age30mo v age5mo GSE11291
Study: GSE11291
